LJP009 PC3 24H-KIN236-10
Homo sapiens, Enrichr library LINCS L1000 Chem Pert

Set type: genes differentially expressed after treatment with a drug or compound
Resource: https://clue.io/

Up-regulated or higher (34):
ANO10, BASP1, CD24, CDC42, CIAO3, DLK1, DSG3, H1-2, IGHD, IGHM, KLF5, KRT16, KRT17, KRT6A, LCN2, MAP7, MUC4, MZB1, NUPR1, POU2AF1, PRKACB, PROM1, QPCT, RGS2, RPS6KA1,
S100A7, S100A8, S100A9, SLC5A3, STK10, TLE4, TMSB15A, VNN1, ZNF274

Down-regulated or lower (46):
EDNRA, TNFSF10, UCHL1, REG1A, C3, AHR, ZBTB16, VEGFA, ALDH2, CFD, TFPI2, ABCA1, PPARG, SLC39A6, MDK, CDH6, LPL, TGFBI, EXOSC4, CD93, RBM47, TARP, TNFAIP6, PPP1R1A, PRPF4,
ALB, LYPD1, GPX3, CAMK2N1, VCAN, PLCB1, TMX4, APOD, CCN3, CXCL14, THBD, TFPI, TF, CXCL5, DLD, NIBAN1, MMD, IGFBP3, POSTN, NRP1, NAMPT
